Cell-essential genes in RKN
Homo sapiens, BioGRID ORCS

Genes with a Scaled Bayesian Factor (BF) greater than 0 were identified as fitness genes (hits) for this cell line in this CRISPR screen. The modified BAGEL analysis computed gene-level BFs by the sgRNAs by averaging them instead of summing them. A 5% FDR threshold was used.

Cells: RKN (Cancer Cell Line)
Setup: Timecourse, 14 Days
Phenotype: cell proliferation
Library: Human CRISPR Library v.1.1 (CRISPRn, knockout, Cas9)
Format: Pool, negative selection
Genes scored: 17995
Analysis: BAGEL
Hit criterion: Score.1 (Bayes Factor) > 0.0
Study: Behan FM (2019), PMID 30971826

Hits (1411):
RPS5, PSMB6, CCT8, ALYREF, CCT4, PSMA2, GPX4, USPL1, NIFK, RPL30, RPL3, RPL23, RPL21, RPL18A, RPL17, RPL15, RPL13, RPL11, RGPD6, RAN, PUF60, PSMC2, PSMB4, PSMA3, PSMA1,
PRPF38A, POLR2G, POLR2B, POLR2A, PLK1, PKMYT1, PHF5A, ORC6, NPIPA5, SNU13, NARS1, MED14, MAD2L1, LSM7, LSM3, LRR1, KRAS, KIF11, HNRNPL, HMGCS1, H2BC15, H2BC7, FAM86B1, EIF4A3, EIF3B,
EIF3A, EIF1AX, EFTUD2, EEF2, CTDP1, COPB2, CDK1, CDC27, CDC16, BCL2L2-PABPN1, XAB2, UBL5, UBA52, POLR1F, TICRR, THOC2, SUPT5H, SRSF3, SRP54, SNRPG, SNRPF, SNRPE, SNRPD3, SNRPD1, SNRPA1,
SF3B3, SF3B6, SEC61A1, SARS1, RRM1, RPS7, RPS4X, RPS3, RPS29, RPS28, RPS23, RPS19, RPS15, RPS12, RPL5, RPL37A, RPL34, RPL31, TSR2, SRSF2, GINS1, PSMA6, CDC7, IGBP1, SF3B5,
AQR, EIF3G, PRPF19, WDR43, EIF3F, POLR3A, GTF2E2, RPL36, ESPL1, RPS11, LSM5, RPA1, DDX56, PPAN-P2RY11, CCT6A, SF3B1, PSMC3, SF1, ATP6V0C, RPS15A, POLR3B, POLR2F, RPL26, DHDDS, HNRNPK,
RPL8, WDR33, SF3A3, LSM2, RPA3, ABCE1, TOP2A, RPS20, CHMP4B, AURKB, WEE1, PRPF31, RPL19, PPAN, RPL7A, RTF2, EIF3CL, RPL7, POLD1, MCM7, ECD, CDC45, RPS21, RPL32, FERMT2,
RSL24D1, HINFP, TUBA1B, POLR2C, DTL, CPSF6, CKAP5, PAFAH1B1, EIF4E, NOP58, RUVBL2, EIF3D, RPS8, PSMC4, TUBB, RPS18, BIRC5, PPIL2, TCP1, MED11, TBC1D3F, PSMB3, PHB2, RPL27A, GINS2,
SPC25, EEF1A1, COPB1, CDT1, UBTF, CIAO3, CCNK, PHB1, YJU2, EIF4A1, NSL1, RPS16, UBE2I, SMU1, PSMD11, ATP6V1A, POLR2K, GPKOW, RPSA, GTPBP4, RBMX, PLGLB2, CCT3, PSMD3, CRNKL1,
RPL6, VCP, IMP3, MAK16, MYC, SPOUT1, NOP56, RPS25, RBM14, MED4, USP39, RPL23A, CDK9, NUS1, MCM2, POLR2E, PCNA, SUPT6H, RPL24, RPL12, SRSF7, SS18L2, INTS9, CSNK1A1, RPL35,
PSMA7, RRN3, RPLP2, MED20, KIF23, LCE1E, ERH, RBM39, SART3, MFAP1, ARL2, GSPT1, PPP1R12A, U2AF2, NCBP2, MED17, TTC27, RANGAP1, RRM2, PSMB5, SMARCB1, KIF18A, NUTF2, DONSON, DYNC1I2,
MTBP, POLA2, RBBP6, VARS1, NAA50, DDX21, INTS11, CFLAR, ACTR10, RACK1, RELA, DDB1, NEDD1, CHAF1A, CCND1, PSMD6, VPS28, PSMB2, ANAPC10, HSPA8, MCM4, CDK6, SF3B4, BAP1, NCBP1,
SNRPD2, RPA2, PRIM1, CHEK1, PTPN23, SRSF1, CRKL, PRPF8, TRAPPC8, SF3B2, HSPA9, CPSF3, MCM5, CLP1, MED28, LSM4, TONSL, LUC7L3, INTS2, PRPF4, PSMB1, DDX47, RPL10A, ATP2A2, PSMB7,
MED27, EIF2S3, FBXO5, SRP19, CDC23, DHX8, TRMT112, KANSL2, MED22, BIRC2, TNPO3, TUBGCP4, MED30, ELOB, CSE1L, RBX1, MED6, U2AF1, SDE2, PSMD2, TANGO6, POLR2D, CHMP2A, NSF, UBR4,
POLR2H, PCF11, RIOK2, SNRNP200, MDN1, NUP160, MCM6, GPN1, NUF2, LARS1, PSMD12, EIF3I, CCNA2, HEATR1, COPA, POLR3E, COPG1, EIF2B4, TUBGCP3, RPS27A, PRPF3, KPNB1, RBM25, PES1, SON,
RPL18, BRF2, QARS1, NAPA, WDHD1, CCT7, AAMP, HAUS1, NRDE2, PSMD14, PRC1, TOPBP1, CDC123, SF3A2, HCFC1, DARS1, TXNL4A, TUT1, RPL14, CHERP, ANKLE2, PPP2R1A, CHAF1B, SF3A1, PPP1CB,
POLR2I, COPZ1, GTF2B, RPS24, BUD31, RPS9, RUVBL1, PSMC6, DDX10, DYNLRB1, NUDT21, CCT2, ITGAV, RBM17, BANF1, MZT1, INO80, CENPE, SKP1, NAA38, PCBP1, RNF113A, CWC22, SSU72, BUD23,
GPN2, SUPT16H, XPO1, OGT, URI1, WBP11, HNRNPU, KAT8, KIN, VDAC1, NKAP, PSMD4, PPP1R10, ISCU, DYNC1H1, SEC61G, POP5, RPLP1, POLR3K, PDCD2, POLR2L, RPL4, ATP6V1E1, MED31, NPAT,
H2BC3, GBF1, CTAGE9, RPL13A, NUP133, MCM3AP, ANAPC1, EIF3E, TOP3A, TRAF6, ZNF830, CRCP, SNRNP35, ATR, MYD88, UTP15, PSMA5, SMC3, RPS13, H2BC9, DDX3X, SPC24, DUT, NVL, SYMPK,
POLE2, POLD2, RPL7L1, RPL35A, ARF4, ANAPC2, GGTLC2, CDC5L, WDR75, SPDL1, LAS1L, CDC42, USP37, ANAPC4, TPR, TBL3, CSTF3, CDK11A, ETFRF1, SNAPC4, NRBP1, POLA1, CHMP6, PWP2, MEPCE,
CFAP298, ARCN1, SFPQ, EXOSC3, ACSL4, COPS5, VPS25, ALDOA, RPS6, EIF3M, INTS12, INTS7, PSMD1, DHX37, MAT2A, YARS1, SYS1, EIF3C, SRRT, YBX1, ATP6V1D, UFD1, RFC3, CDC20, POLE,
DDOST, CDC6, PRPF40A, LTO1, TRIM37, YAE1, BYSL, DHX15, SMC1A, ATP6V1G1, KRTAP5-10, ATP6V1B2, BUB3, SEC13, HMGCR, EIF2B5, RPLP0, TFIP11, CARS1, DAD1, MARS1, ABCF1, PRELID1, PDCD7, FARSB,
INTS4, SIN3A, ELOC, PSMD7, EAPP, ISG20L2, THOC3, FNTA, DDX5, EPRS1, DDX18, H3C13, NUP88, CTCF, DHX16, PFDN2, FCF1, PMF1, INTS6, RNF31, INTS8, H2AC16, DDX54, NUBP1, TIMELESS,
AHCTF1, RPS2, UTP25, RPL27, TUBA1C, CNOT3, SNAPC2, UBE2N, NDUFC2-KCTD14, H2AC14, SNRNP70, GINS4, NAA15, MAP3K7, UBB, PMF1-BGLAP, POLD3, EIF5, RPAP1, POMP, SLC7A6OS, SAP30BP, CDC73, CENPC, ZBTB35,
TUBG1, TAF1, HTATSF1, PSMA4, SMC4, TUBGCP2, AKIRIN2, WDR70, PAF1, NOP16, RIOK1, NPLOC4, INCENP, COPS8, PHAX, NAT10, COPS2, RHEB, RPP38, PPWD1, CDK7, RNPS1, RRAGC, EIF2S1, RPF2,
SPCS3, 729574, KRTAP9-4, PSMD13, MMS22L, RRS1, TOP1, PRPF38B, CACTIN, RTF1, PLRG1, TLK2, FARSA, RABL2A, ALG11, LAMTOR3, POLR1C, AK4, LCE1F, EIF2S2, NRF1, SLU7, POLR3F, UPF2, UBA1,
PPIL4, PCYT1A, PDCD11, SNW1, LCE2A, ETF1, NOL9, SNAPC3, UTP20, ISY1, KARS1, RHOA, SGO1, EIF2B2, BRF1, CCT5, NFS1, ATP6AP1, U2SURP, DBR1, NSA2, RPL38, ESS2, PPP2CA, SRSF11,
ZNF207, ACTL6A, SMNDC1, MCM3, CMIP, FAM32A, TARS1, IL1R1, DHFR2, TRAF2, RBM8A, GPN3, RNGTT, RPAIN, PDPK1, CLNS1A, EWSR1, PGAM4, RAD21, POLR1B, COPS6, PPP4C, FBXW11, ERCC3, PFN1,
RBM42, H2AC15, BCAR1, VPS18, ANAPC5, WARS1, SENP6, ZNG1A, SMG1, KCMF1, UTP6, KRTAP5-6, SNRPB, RSL1D1, TUBGCP6, CTR9, TIPIN, FBL, H2BC4, EIF2B3, PRP4K, NOL10, NAA10, DDX6, POLR3C,
TSG101, EIF6, RAF1, SMARCE1, PDRG1, PCID2, POTEJ, FLCN, IFITM3, SNRNP27, BPTF, NACA, BRIX1, EIF3H, THOC5, RRP15, XRCC5, NUP214, NUCLEOLIN, NUP205, ORC1, NIP7, USP8, TBCB, VCY,
XRCC6, DERL1, NOP14, PDCD5, NUP107, DEXI, TMEM183A, WDR36, UXT, NLE1, EXOSC4, PMPCB, BANP, BRD4, MYRF, ZNF143, RPL37, RASA4, RPL36A, TRAPPC5, PABPN1, DNAJC8, GNL2, LTV1, DYNLL1,
SACM1L, TERF1, BOP1, UBAP1, KNL1, NMD3, SNUPN, C19orf53, ELL, CPSF2, GPS1, RAD51, COX20, NOL6, SLBP, RNF20, RFC1, LCE1A, MCRS1, RPS14, KRR1, GNL3L, MSTO1, PNO1, ATP6V0D1,
EIF4G1, SBNO1, RHOQ, DDX51, SNAPC1, KRTAP4-11, PRAMEF6, MAP1LC3B, ZNG1C, ING3, RRP7A, NUP85, PTMA, LCE2C, IPO11, SRP68, BORA, FIP1L1, PSMC1, INTS3, PTK2, UBE2NL, DDX41, VIRMA, LCE2D,
ATP6V0B, TAF6, PPP1R8, IKBKG, HSPA5, IMP4, MASTL, NOPCHAP1, SLC39A7, BCAR3, EEF1B2, SDAD1, ACOT2, TIPARP, COXFA4, KRTAP4-8, DNAJC17, LAMTOR2, OSTC, COPE, ANAPC11, PPP1CA, MTOR, UTP11, WDR5,
SKA2, RUNX2, RPS10, URB2, CNOT7, RACGAP1, BMS1, DDX11, MED29, MTREX, SNRPB2, INTS1, CLSPN, ABT1, BTF3, RBBP4, FOSL1, HNRNPH1, ZBTB17, NDUFB3, USP36, COPS4, USP17L5, LIMS3, NCAPG,
EXOSC9, TRRAP, PAM16, RPF1, ACTR2, ZNF407, PTPN1, TGS1, BCAS2, TTF1, RCL1, RRP1, SMC2, EXOSC8, LSM6, GARS1, RNF103-CHMP3, SSX4, EGLN1, NUP155, RPL22, BZW1, WDR12, POTEM, ZFX,
MRTO4, UTP4, ALG1L1P, IPO7, UBE3D, H2BC11, RPTOR, RRP9, PRPF18, SCARF1, MRPS21, SPDYE1, HNRNPC, NUDT4, THAP5, HNRNPM, NOL7, MIS12, CENPM, PCYOX1L, CENPW, RPP25L, PGGT1B, CELSR2, DHX38,
PRMT1, GGTLC1, KRTAP5-11, TSR1, KRTAP4-2, TRAPPC3, SRRM1, H2AC17, UPF1, TOR1AIP2, ZNF148, POLR1A, TRAPPC2, CCAR1, ZNF705D, FTH1, H2BC6, DDTL, LSM11, TSLIG1, RNPC3, RBMX2, DDX46, RRAGA, GRWD1,
EGR2, ZC3H13, SHOC2, PLK4, SYVN1, FSAF1, COX17, ATP6V1C1, IPO13, BHLHE41, KIF20A, DDX20, MVK, SETD1A, DGCR8, RPAP3, RPAP2, NELFA, POLR3H, KLRC2, H2AJ, CENPI, B3GALNT1, SSRP1, TUBGCP5,
DUXA, TGIF1, DDX23, MPHOSPH10, SNRNP25, NHP2, RPL26L1, TINF2, PISD, PDAP1, ACTR3, NDC80, NUP98, THAP1, EHMT2, COP1, KAT5, NOC2L, INO80B, POP1, ZCCHC9, AVPR1A, SPCS2, NUP93, PREX1,
CUL3, SRC, YTHDC1, ZNF486, SMG5, CADM4, FCGR1BP, SLC35B1, CLTC, TDG, PRPF6, PPP1R7, CEBPZ, GINS3, NDE1, GON4L, SCAP, NFYC, PWP1, HAPLN2, ZNF236, MED8, WDR18, EXOC7, AKAP8L,
IK, H2BC8, DRD5, TMEM258, WTAP, KIF4A, RCC1, TOMM40, CTNNBL1, HAUS4, BMPR1A, POLQ, ZNF492, TSC22D2, WDR3, KANSL3, RRP12, MALL, NOL11, VPS26A, PARL, GTF3A, MED26, PKN2, PSMD8,
UPK3BL1, ACTG1, TBCC, SRP9, HARS1, ADRM1, RPS4Y1, EIF1AY, VPS35, ARID2, CDC40, RAB24, ANLN, HAUS5, ACTR1A, FAU, RICTOR, CENPN, DCTN2, RPGRIP1L, DKC1, SINHCAF, SKA1, HGS, CHMP3,
SCG5, HCN2, DDX24, CKS2, ARHGAP11A, NAIP, RFC5, TIMM23, CENPK, APRT, ZNF730, LANCL3, ELP4, NOTCH2NLA, DR1, ARGLU1, RPL36AL, NCAPH, DIMT1, ZNF431, GOLGA6A, ELAC2, NUFIP1, ACTB, RAMAC,
PRELID3B, TRAPPC11, ARPC3, SELENOH, RFPL4A, FAM91A1, GMPPB, ZBTB11, CEACAM6, ATAD2, CENPL, PIK3CA, MEIOC, NCKAP5L, ANTXRL, SNAPIN, RBM22, PPIL1, SNAP23, ZNF335, ACVR1B, DNTTIP2, ALG10B, GEMIN5, MLST8,
JPH1, DCTN5, RNF168, KCNJ14, TAF5, MIXL1, HOXA6, WNK1, ATP6V1H, RAB10, SUGP1, DCTN6, HAUS3, DPY30, LGALS7B, UBE2V1, TRIM9, ZPR1, TUBG2, MOS, ANKRD65, UQCC3, ATP6AP2, ZNF404, PGRMC2,
ADGRB2, ALKBH3, YWHAE, NUP35, MCM10, ZSWIM4, KRTAP21-1, MED18, KCNJ9, MAGED4, BNC1, KRT31, SMG7, EXOSC7, ADAMTS3, CCNYL1, AK6, COX7B, SLC25A41, H2AC6, FBXO42, ATP5MG, SCFD1, GPR34, SLC25A33,
PGAM1, UBE2C, SCYL3, ZFP36L1, PCNP, VHL, DHX36, GAK, UTP18, ANXA8L1, CSTA, TBCD, PDSS1, CARM1, CBLN4, SRSF6, ELAVL1, H3-4, CXADR, ZNF593, TXN, APBA1, TUBB4B, AADAT, MOB4,
H2BC13, TAF2, CDCA5, SMARCA5, ENDOG, TCEAL3, RHOG, ALDH9A1, PSG2, HMGA1, LYRM2, TOMM22, CHRFAM7A, HSD3B1, DDX55, SAP18, FNIP1, HSPE1-MOB4, KCNJ12, PRR13, CASTOR3P, NOP2, POP7, PIGC, DHX9,
PPA1, TMEM273, C12orf75, NUP42, SRP72, SUGT1, METTL14, PARD6B, PRAMEF5, ALG2, TENT4B, PABIR1, KANSL1, RINT1, BTAF1, PRRC2A, ENOX2, RPP14, TRIM62, AZGP1, ANKRD34B, CCDC174, IFNL2, EIF1, SBDS,
FAAP20, PELP1, GOSR2, HAUS7, ACR, POLR2M, CDC37, API5, PRR23B, EXOSC5, UBE2L3, GTF2IRD2, PLG, ARPC4, POFUT4, HNRNPA1L2, CD44, CDCA2, USP10, EXOSC2, NUMA1, PABPC1L2B, VMP1, DEFB114, NFRKB,
KIF2B, SLC39A10, TM2D2, TAAR1, ZNF705G, KDM5C, GTF2E1, BACC1, SRCAP, NUP153, DUSP1, DIS3, THUMPD2, RFT1, COX19, PLEKHA5, FAM133B, BCAP29, SLC9B1, UBE4B, MYL12A, SCD, NOC4L, CRYGD, POTEF,
ERCC6-PGBD3, TFEC, EXTL3, ISLR2, GTF2A1, IL3, EEF2KMT, LMO7DN, URB1, CDH2, KCTD6, CPSF4, PAPOLA, KRTAP4-6, FAM156A, CCNH, ALG1, AASS, ACACA, OPA1, SSX2, MAX, LILRA6, NDUFB9, RNF145,
METAP1, KIFBP, TMEM127, AMD1, VPS13D, PTMS, PNLDC1, DENR, ST14, PDCL3, RILP, NFYA, CMC1, AP3B1, ERI1, FBXO9, HOXD13, MRPL45, YJU2B, CAMSAP3, CITED2, LMNB1, P2RY8, BCCIP, EIF5B,
RBL1, C2CD5, POLR3D, TXNL4B, EBNA1BP2, CRK, RAPGEF6, EPG5, KLF10, JUN, RFC4, DROSHA, METTL5, SCAF1, EPCAM, ALOX5, IVNS1ABP, NPM1, AMACR, CDC25B, NELFE, MYB, ARL5A, BUD13, ACIN1,
MYBBP1A, SKIC8, CTAG1B, PPP2R3C, ZNF559, KRTAP5-3, NEDD8, HS6ST1, GJA1, EXOC5, GRB2, RAP1B, NPHP3, GLE1, TRAPPC13, ATP8A1, ABCA4, PPRC1, IFT81, LIN28A, DNAJC4, PSG5, SACK1D, DHCR24, MRPS35,
GRPEL1, P2RY6, PRDM10, PSMB11, POP4, YRDC, AATF, NDUFB10, GAREM1, SNRNP48, LGALS9C, HID1, PANX1, BRD2, ZFAND1, BCLAF1, SLC25A5, RPS6KA2, CSNK2A3, DNM1L, PFDN6, LMOD1, NOLC1, DSN1, ITPR2,
RHCE, YPEL5, BRI3, VBP1, PYROXD1, SMARCC2, LAMTOR1, MRGBP, SSX5, POTEG, TAF4B
